Gene set: Berberine (chloride hydrate)_H4
Species: Homo sapiens
Database: Harmonizome dataset Tahoe Therapeutics Tahoe 100M Perturbation Atlas
Description: Berberine (chloride hydrate) perturbation in H4 cell line (Tahoe Therapeutics)
Set type: drug perturbation
Association: gene-drug perturbation associations by differential expression of gene following drug perturbation
Measurement: gene expression by RNA-seq

Increased expression (100):
IGFBP3, AKAP12, COL6A3, HSP90B1, CXCL8, PLOD2, ERRFI1, SBF2, B2M, ANTXR2, ASPH, FAM20C, BACE2, IGF2BP3, MON2, INHBA, VEGFC, DST, FAM13A, HMGA2, CD44, CLMP, MMP12, RAI14, RASSF8,
EGFR, ADAMTS6, P4HA1, HILPDA, CENPF, TOP2A, KIAA1549L, ITGA2, ZKSCAN1, PJA2, GRAMD1B, CALD1, KLF7, ZNF841, SEMA5A, PTPN12, ATF7IP, TXNRD1, MARCHF7, RLF, RNF24, CADM1, BOD1L1, SCMH1, CERT1,
ITGB3BP, KMT2C, ASPM, TMEM39A, NF1, NALF1, AKT3, PRSS23, RAD50, NRIP1, GORASP2, KPNA4, PRKRIP1, COL23A1, NPC1, SASH1, TPM3, AMMECR1, RAP1GDS1, CEP350, MYO10, CEMIP, CARD16, EDIL3, YWHAG,
PYGL, TRIP11, NFKB1, SCRN1, TMEM87A, CLEC1B, TERF2IP, MICAL2, AVL9, ANXA5, KPNB1, MKLN1, RBPJ, CALU, UBE2R2, DNMBP, ZNF146, DCBLD2, TBC1D15, SENP6, SERPINE1, RFX8, ARHGAP32, ANO6, ST3GAL3

Decreased expression (100):
GAPDH, TMSB10, HSPA5, FTL, PTMA, VIM, SDK1, RPS27A, VCL, TPT1, UBC, NDRG1, RPL37A, HLA-B, HNRNPA2B1, RPL23, PKM, RPL28, ENO1, RPS13, GNB1, ANKRD11, MT2A, KDM4B, HNRNPH1,
RPLP2, HSP90AB1, HSP90AA1, INTS6, EEF2, RPL9, RPL35A, RPS23, KCNMA1, ZSWIM6, CALR, MT1X, RPS19, FUS, MCL1, ENO2, RPS25, FLNA, GBE1, RPS8, RPL27A, FN1, STK17A, CREB5, S100A6,
RPS3, RPS11, ACTG1, RPL11, TGFBI, SEC61G, RPS17, RPS24, ARIH1, RPS12, RACK1, TRA2A, BRD2, PDE4D, LOC112694756, ATXN1, HLA-C, PDLIM5, WDR1, WSB1, RPLP1, ZC3HAV1, PRDX1, RPL36, RPL12,
BRIP1, IFIT2, NEDD4L, EIF1, ALCAM, TPI1, GLS2, GARS1, RPL17-C18orf32, IGFBP5, RPL34, MYH9, ACTN4, RPL38, NAP1L1, PPP6R3, P4HB, LDHA, ARL6IP1, RPL19, S100A9, SQSTM1, ARPC2, HIVEP2, RPS16
